# BA-86-AL61_10uM

Organism: Homo sapiens
Source: Harmonizome dataset NIBR DRUG-seq U2OS MoA Box Gene Expression Profiles
Set type: drug perturbation
Association: gene-drug perturbation associations by differential expression of gene following drug perturbation
Measurement: gene expression by RNA-seq

Dose=10uM, Dasatinib, Inhibitors of Signal Transduction Pathways;Bcr-Abl Kinase Inhibitors;Src Kinase Inhibitors;Bruton's Tyrosine Kinase (BTK) Inhibitors targeting ABL1, ABL2, BTK, FYN, LCK, MAPK12, SRC, YES1 (Novartis, 3062316)

Increased expression (217):
ID3, SPINK4, PCP4, NNMT, EEF1D, MS4A15, FTH1, RPL15, KRT81, DNAJC12, RPL13A, VGF, CITED2, TM4SF1, AVPI1, RPL3, NR4A3, OAS1, PHGDH, ATF4, TCIM, ITM2C, C11orf86, NOP53, KCNG2,
USH1C, NR4A2, RPL7A, RPS11, NR4A1, IL6, NUPR1, SERF2, BEST1, RPS8, EIF1, SLC1A5, RPL19, SQSTM1, RPS2, CEBPB, RPL28, GDF15, HDAC5, FTL, BEX2, BLVRB, DDIT4, RPS18, RPS19,
CTSL, SOD2, INSL4, ID1, UBE2QL1, C11orf24, SAA2, LIMCH1, RPL4, CEBPD, RPL37, RPL26, DUSP4, CCND2, TPT1, TRIM15, RPL23, TMSB10, GPX4, ATP5MC2, RPSA, MDK, ENO3, A2M, ISG15,
SMOC1, GNG11, CD63, TRIM16, RPL12, ZNF219, HLA-B, NTRK1, CYGB, RPL10A, CD59, MAFK, EIF3L, TXNRD1, TIMP1, PTPRN, TRAF4, COX4I1, PCDH7, EEF1A1, GAS1, RPL22, LY6E, UXT, ASS1,
MAGED2, MZT2B, SEZ6L, TMED3, TCF21, CTSB, GRAMD1B, CHI3L1, KCNG1, WWC1, DUSP12, SLC3A2, B4GALT1, HLA-A, RPL29, BAX, MAP2K3, DMBT1, NDUFB4, ANTXR1, ERP29, LAMA1, SERP1, CSRP1, RPLP2,
S100A9, ECH1, EIF4EBP1, JDP2, LRRC75A, IMPA2, SSR2, RPS4X, PDE10A, PFDN5, SMDT1, GRN, RPS24, FKBP9, HCFC1R1, SMOX, KIFC3, NQO1, NBDY, UNC119, SLPI, PHLDA3, DHRS3, SLC37A1, TNS4,
ANO2, FOS, TMEM219, RPS6, STX10, HEBP2, TSC22D1, SLC25A6, PYCR1, ALKBH7, B4GALT3, NINJ1, SCARA3, ATP6AP1, PSME1, RHOB, PLPP3, PEBP1, FAM13C, RNPEPL1, PRDX5, BCAS4, IFITM3, CHCHD1, HAX1,
BDNF, HLA-C, GSTP1, MZT2A, ALDH3A1, SFTPA2, RNASET2, TAPBP, RPS3A, AKR1C3, RTL8A, FST, C8orf82, UBALD2, SCNN1A, MGST1, LOC102724428, HTRA1, RPS25, TLE5, DPF2, GABARAP, FUCA1, EVA1C, AK5,
CIAO2B, NME4, CLVS1, ATRAID, IFI27L2, SERPINB1, AZIN2, MRPS16, ERCC1, FOXO1, INPP5D, BCL3, STC1, AKR1B1, STOM, NME2, PARD6G

Decreased expression (331):
REXO2, SERPINE1, NF2, PMEPA1, JPT1, CCT7, EIF6, EIF5AL1, MRPL14, ANXA2, BOP1, KRT75, CLPTM1L, TPM1, AP1M2, FRMD6, RRM2, ATOX1, CAVIN1, MYEOV, PDLIM1, SEMA7A, ASL, UBE2C, SRMS,
CNN1, LSM7, TAGLN, NDUFAF8, TFDP1, TMEM109, DTYMK, PDZD2, SNRPB, TIMM17B, GADD45B, HMGA1, POLR2E, NDUFA11, BUD31, AP2S1, RUVBL1, PDLIM4, MYL6, UPP1, UNC13D, SCD, FHL2, NDUFB10, DNAJC8,
IPO4, TUBG1, HSD17B10, DDAH2, COX8A, TUBB4B, MFAP2, PGAM4, SAFB, PRPF8, AXL, PSMC3, MAP7D1, PDXK, HNRNPD, RUNX1, BOK, CENPX, RAD9A, KCNN4, JUN, LOC112694756, NCF2, EEF1A2, TUBB,
TUBA1B, TAGLN2, GLIPR2, CNN3, ENO1, DENR, PDLIM7, NPLOC4, MRPS34, PPP4C, NME1, PPP1R13L, C1orf198, HMOX2, DOK7, FAM50A, AMIGO2, TGFBI, S100A10, PFKP, MMP24, YDJC, DNAJC5, FSTL3, TPI1,
RBM3, WDR46, GLS2, NDUFA9, RPS29, MLF2, SNX8, TRPM2, CENPM, IMP4, AP2M1, SDC4, HRNR, CRYAB, NHP2, FASN, EXOSC5, HDGF, TUBA1C, NOP56, POLD2, RAB34, SAP30BP, RRP1B, HSP90AB1,
CALM2, CPA4, SPEG, PRPF19, IFRD2, PTGES2, CALR, AP1M1, ELOVL1, DCTPP1, YWHAQ, TINAGL1, EIF3C, KCNMA1, ROMO1, HSPB1, ECHS1, BAIAP2, GALE, SLC29A1, CLUH, MFSD2B, INHBA, CLTB, VPS28,
ELAVL1, FOXP1, DVL1, PSMD8, UQCC3, LOXL1, NTMT1, FDFT1, RBP1, CYCS, KRTAP2-3, TUFT1, SPATA33, APOLD1, SSNA1, SNRPA, HSPA8, TIMM13, CCDC12, MTFR2, MICOS13, MRTO4, ATP5MC1, PSMD3, MRPS21,
EHD4, ESYT1, PFDN1, HNRNPA2B1, ZNRD2, MICOS10, CDCA5, SEM1, COTL1, BCAR1, KRT18, SNAPC1, PLEKHG3, COMMD4, LFNG, PCSK7, CLTA, LMNA, MYH9, CAPNS1, PLEC, LGALS1, PKMYT1, EIF3B, KRT8,
NDUFC2, AP4M1, SCO2, DDX56, PMPCA, DNAJB2, MTLN, NPPB, GET4, CDCA4, MOGS, THY1, TRAP1, ROGDI, CCT2, MRPL12, UQCR11, GRWD1, CSE1L, PGRMC2, TMSB4X, TNNI3, MRPL49, PTCD1, PSMB6,
NOC4L, TTC1, LAGE3, TSPAN5, SYNPO, TEF, ADAM19, FANCA, TRAPPC1, SF3B5, UCK2, COL16A1, DBNL, CLDN4, CARD10, MED10, CENPB, TOMM5, KEAP1, SUPT16H, RBM8A, MTFP1, THOP1, CDC16, DNAJB1,
PLIN3, LAMTOR4, SEC61A1, NDUFV3, MYL12B, PHLDA2, DGCR6L, RAN, ERG28, PPP1CA, MAPKAPK2, CCDC167, IMPDH1, FIS1, PSMD2, EIF3I, MFSD2A, DEF8, RPL22L1, SIVA1, ALDH1B1, UBC, PINX1, DHX37, IDH3B,
TPM2, CIB1, CIAO1, SDF2L1, PLEKHJ1, CCNE1, A1BG, LAMTOR1, MRPL13, ASB6, UBE2Z, DGCR8, ARL2, FOXS1, MVP, EPHB2, NOL12, TIMM8B, KRT80, XRCC6, SLC12A7, NCKIPSD, TFRC, USP5, LINC02762,
WDR18, NES, KCNJ3, CCND1, SNU13, TBCD, HMGCS1, C1orf122, YIF1A, STRA6, CSK, FUS, MRPL30, VCP, WDR62, NDUFS7, HNRNPAB, SNX5, INTS4, SDSL, SHC1, UBB, PIEZO1, HNRNPDL, MAB21L4,
CCT5, SMCHD1, DNLZ, UBE2L3, PA2G4, CIRBP

Link: https://pubchem.ncbi.nlm.nih.gov/compound/3062316
